Organism: Homo sapiens
Source: Enrichr library LINCS L1000 Chem Pert
Set type: genes differentially expressed after treatment with a drug or compound
Resource: https://clue.io/

Up-regulated or higher (51):
- NOX4 (NADPH oxidase 4)
- RB1 (RB transcriptional corepressor 1)
- QKI (QKI, KH domain containing RNA binding)
- IDS (iduronate 2-sulfatase)
- ADD3 (adducin 3)
- CHD5 (chromodomain helicase DNA binding protein 5)
- PHGDH (phosphoglycerate dehydrogenase)
- ADAP1 (ArfGAP with dual PH domains 1)
- GGCX (gamma-glutamyl carboxylase)
- TBC1D1 (TBC1 domain family member 1)
- OGFOD2 (2-oxoglutarate and iron dependent oxygenase domain containing 2)
- ADH5 (alcohol dehydrogenase 5 (class III), chi polypeptide)
- AQP9 (aquaporin 9)
- EML3 (EMAP like 3)
- REEP4 (receptor accessory protein 4)
- BSPRY (B-box and SPRY domain containing)
- CENPC (centromere protein C)
- RAD51C (RAD51 paralog C)
- HSPH1 (heat shock protein family H (Hsp110) member 1)
- ZNF586 (zinc finger protein 586)
- COL4A3 (collagen type IV alpha 3 chain)
- UBE3B (ubiquitin protein ligase E3B)
- TIPARP (TCDD inducible poly(ADP-ribose) polymerase)
- NREP (neuronal regeneration related protein)
- PKLR (pyruvate kinase L/R)
- ZC3H7B (zinc finger CCCH-type containing 7B)
- ATG4B (autophagy related 4B cysteine peptidase)
- PER2 (period circadian regulator 2)
- UBE2L6 (ubiquitin conjugating enzyme E2 L6)
- FOXRED2 (FAD dependent oxidoreductase domain containing 2)
- MELK (maternal embryonic leucine zipper kinase)
- IL16 (interleukin 16)
- LST1 (leukocyte specific transcript 1)
- CUL9 (cullin 9)
- ASIC2 (acid sensing ion channel subunit 2)
- CLK2 (CDC like kinase 2)
- ADCY2 (adenylate cyclase 2)
- KIF15 (kinesin family member 15)
- EYA2 (EYA transcriptional coactivator and phosphatase 2)
- DICER1 (dicer 1, ribonuclease III)
- RITA1 (RBPJ interacting and tubulin associated 1)
- STIMATE (STIM activating enhancer)
- RTN3 (reticulon 3)
- IGHM (immunoglobulin heavy constant mu)
- FNBP1 (formin binding protein 1)
- GAPDH (glyceraldehyde-3-phosphate dehydrogenase)
- HSP90B1 (heat shock protein 90 beta family member 1)
- NPEPL1 (aminopeptidase like 1)
- NRXN2 (neurexin 2)
- SPRED2 (sprouty related EVH1 domain containing 2)
- NPY (neuropeptide Y)

Down-regulated or lower (75):
ABCC3, ADCK2, AKT1, AMD1, ANKRD13C-DT, ASPH, ASS1, ASTN1, ATP6V1D, ATXN7L1, BCAR3, BCL6, BLK, BTC, CARMIL1, CCDC33, CCDC40, CCND1, CD86, CDC16, CDC42EP3, CDKN2D, CEP85, CES3, CFLAR,
CHIC2, CIAO3, CNOT4, COA1, DCAF16, DCAKD, DCP1A, DEGS1, DHRS2, DOK4, DPAGT1, DUSP3, E2F4, EED, EGFR, EIF4EBP1, EPB41L1, ESS2, FERMT2, FGFR1, FOLH1, GABRA4, GDI2, GMIP, GNAT1,
GRN, GUCY1A2, GUCY1B1, IFNA2, IKBKE, JMJD6, KIAA0753, KIF14, KIFBP, LAGE3, LSR, MYL9, NENF, NR0B1, NR0B2, NR1H2, NT5DC2, NUBP2, SACK1E, SKP1, SPAG7, TGFBR2, TRIB1, ZC2HC1C, ZNF91

Gene set: CPC003 PC3 24H-cct 018159-10.0
